# CEBPG KO MOUSE GSE47777 CREEDSID GENE 3104 UP

Organism: Mus musculus (genes given as human orthologs)
Source: ChEA3 benchmark signatures
Content: genes that go up after a single transcription factor is knocked out, knocked down or overexpressed (GEO study)

Genes (330):
ABCC4, ABTB3, ACKR3, ACVRL1, ADAM8, ADGRE1, ADH1A, ADIPOQ, ADM, ADORA2B, ADSS1, AHRR, AIF1, AKAP1, ALAS1, ALDH1A1, ALOX5AP, AMPD3, ANGPTL4, ANGPTL7, ANKRD28, ANKRD37, ANO1, ANXA8, APOE,
AQP1, AREG, ARHGDIB, ARRDC3, ATF3, ATP23, ATP6V0E2, BDNF, BEX1, BLVRB, BNIP3, C1QB, C1QC, C3, C3AR1, CADM1, CAMK1D, CAVIN2, CBR3, CCDC122, CCK, CCL2, CCL3, CCL5, CCL7,
CCND1, CD14, CD274, CD300LB, CD34, CD36, CD48, CD52, CD55, CD68, CD80, CDK5RAP1, CDKN1A, CELF4, CFD, CGREF1, CHST7, CIRBP, CITED2, CLEC4D, CLEC7A, CLU, CMKLR2, COBLL1, COCH,
COL2A1, COMP, CPEB1, CPXM1, CRCT1, CREG1, CRIP2, CSF1, CTSH, CTSS, CXCL1, CXCL2, CXCL3, CXCL5, CYB5A, CYBB, DCAF4, DCXR, DDIT4L, DEF6, DENND2C, DLK2, DLX2, DMXL2, DNAJC12,
DTWD1, DUSP4, DYNAP, DYRK3, EGLN3, ELOVL4, EMILIN2, EPHA2, EREG, ERRFI1, ESD, ESM1, FABP4, FAM229B, FBXO33, FCER1G, FCGR3A, FGF7, FGFBP3, FMN2, FOSL1, FOXG1, FPR1, FRZB, FTH1,
GAP43, GBE1, GCH1, GCHFR, GCLM, GLRX, GLUL, GPNMB, GPR149, GPRC5A, GPRC5B, GRK5, GSS, GSTA1, GSTA4, GSTK1, GSTO2, HAVCR2, HEBP1, HIGD1C, HILPDA, HMOX1, HP, HS3ST1, HSD3B7,
HSPA1A, HSPA1B, ICA1L, ICAM1, ID1, ID4, IER3, IFI30, IFIT2, IGSF6, IKBKG, IL11, IL1A, IL33R, IL5, INHA, INKA2, ITGA6, ITGB2, KCNE4, KCNN4, KLF10, KLF2, KLF4, KLHL42,
KRT10, KRT20, LDHB, LGALS3, LILRB4, LPL, LPXN, LRG1, LRP11, LRRC8D, LUM, LY86, M1AP, MAB21L3, MAPK13, MAPKAPK3, MARCO, MDM2, MGST1, MILR1, MMP10, MMP12, MMP13, MMP3, MOCOS,
MPEG1, MRC1, MSR1, MT1A, MT2A, MTMR10, NABP1, NCEH1, NDRG1, NEAT1, NEK3, NFKBIA, NGF, NIPAL1, NPNT, NPTX1, NQO1, NRN1, NRROS, NUDT12, OGFRL1, ORAI2, PARVB, PCDH20, PCDH7,
PDK4, PDPN, PENK, PERP, PF4, PFKFB3, PGAP4, PIR, PLCXD2, PLD4, PLEK, PLP1, PLPP3, PLSCR2, POLK, POLR1HASP, PPARG, PPBP, PRG4, PRKAR2B, PROCR, PTGES, PTGR1, PTGS2, PTPN22,
PTPRE, RAB20, RAB30, RAB32, RAMP3, RAP1GAP2, RASGRP3, RASSF6, RETREG1, RETSAT, REV1, RGS16, RGS17, RIPOR2, RND1, RPRM, RPS6KA6, RSBN1, SAA3P, SBSN, SDCBP2, SELENBP1, SELENOP, SEMA3C, SEMA7A,
SERPINB2, SERPINE2, SERTAD1, SLC11A1, SLC22A23, SLC2A1, SLC37A2, SLC40A1, SLC48A1, SLC6A15, SLCO4A1, SMYD4, SNCG, SORD, SOX2, SRGN, SRXN1, ST3GAL6, STAB1, STAR, STMN2, STYK1, SUOX, SYT13, SYT17,
TAFA5, TALDO1, TATDN2, TBC1D2, TBX4, TDRP, TFPI2, TGFBR3, THBD, THSD7A, TINAGL1, TIPARP, TMEM106A, TMEM14A, TMEM37, TNFRSF10B, TNFRSF21, TNFSF9, TOR4A, TSLP, TTC12, TYROBP, UGDH, UGT1A10, UPP1,
USP18, WDR89, WFDC2, ZFAND2A, ZIC1
